Organism: Homo sapiens
Source: Enrichr library RummaGEO DrugPerturbations 2025
Set type: genes differentially expressed after treatment with a drug or compound
Resource: https://rummageo.com/

Up-regulated or higher (1162):
CTSB, CCNL2, MESP1, CYB561A3, DPP7, ZER1, SEMA4F, DGKQ, ABHD17A, ICAM5, CCDC57, LPIN1, G0S2, IDH2, LBHD1, ELOB, NBPF12, BAIAP3, GRINA, AGAP3, FAM167B, TYRO3, NHERF1, MAP2K1, TRIM13,
CDK11A, ASB13, IFI27L1, VPS18, ANKLE1, DGLUCY, CAMK2N2, HS3ST3B1, PIAS4, ATG4B, MROH1, BHLHE41, MMP12, MANBA, PPM1K, SMIM3, OPLAH, ZNF84, SFI1, NRBP2, PHF21A, YPEL3, TPRG1L, HIP1R, ERCC5,
GBA2, ALDOC, ACSL1, PRR5L, KATNAL2, PCED1A, TNFRSF25, CARD11, GNRH2, ZKSCAN3, AP1G2, C4orf50, ZNF8, FHDC1, SIRT7, GLRX, GNPDA1, MTHFR, ITPKB, KDM4B, CYBRD1, OR1F1, GRN, TFAP4, ZNF322,
C21orf58, CPT1C, DYSF, PCDHGB4, USF2, MGAT4B, MGST3, NSDHL, SPIRE2, EIF5, ATP9A, ATP6V0D1, LUC7L3, RAD9A, TANGO2, ALAS1, EFL1, MIMS2, PTGES, WDR91, MCTP1, PGLS, HLA-E, DNAJC1, TM4SF19,
PLD3, PIP4K2C, SLC30A3, ATP6V1E1, TESK1, RNASEK, WDCP, CLDN15, PPP1R3E, LIPG, CCNE1, B4GALNT1, LAMP1, GATD1, SOAT1, CARS1, SBF1, WIPI1, PARS2, METRN, APOE, CLCN1, MMAB, KDSR, PLOD3,
RHBDF2, CARD14, CNTROB, DYNLRB1, GVQW3, NPC1, PXMP4, XDH, PTOV1, PHLDA2, GCHFR, SEMA4G, TIMP1, TTLL2, CLMB, MRNIP, ABCD4, TUBG2, NPHP4, MAPKBP1, TRADD, LHX4, SPNS1, IFITM10, NLRP4,
RALA, ZGLP1, SULT1C4, VEGFC, IGIP, SS18L1, CD99, GRAMD4, HOXD4, FKBP15, KIAA0930, STK10, MC1R, STEAP1, FAM193B, CLASRP, KLHL29, PDIA5, RPP25, ABHD16A, INTS5, ITM2C, RFNG, PMM1, TMEM41B,
MUSK, AKR1C1, TEKT3, SLC35E2B, M6PR, PPAN-P2RY11, SETD4, WDR37, TELO2, PRKD1, GOLGA2, RDH11, UBAP1L, CLCN5, OGFR, MBD1, CDH24, USP25, LMBR1, HSD17B2, SLC25A1, STBD1, PGP, FAM234A, SH3PXD2B,
TMEM87B, TTLL3, TYK2, RAB5B, ERGIC3, ZC3H10, FHIP2B, TRPM4, GRAP, PLXND1, SCX, TBX2, LETMD1, TROAP, CDK10, PORCN, HMGCR, NOP10, DGAT1, GLDC, CHKA, NEURL4, SLC16A13, AMN1, SCAMP2,
DPYSL2, CYP51A1, SQSTM1, KLHL24, DDRGK1, CRTC2, HDAC10, FAM174B, CSGALNACT2, VAT1, SPPL3, TYSND1, MAN2A2, LPAR2, NISCH, CCDC78, LASP1NB, EPHA10, MZF1, KDM3A, SLFN5, CYP4A22, ABHD3, DNER, HOXA11,
ZNF696, SQLE, CCPG1, COL18A1, ENO2, PIGQ, EGFL7, S100A13, RPL17-C18orf32, ZFYVE19, GDE1, PODXL, PILRB, FAM219B, HEMK1, CLEC1B, C3orf18, GBA1, LYSET, PSEN2, HIP1, SMARCD3, RER1, MRPL20, GPR108,
MAP3K3, NRROS, UBXN11, ACCS, CTSF, DCAF5, TMEM54, ADCY6, RHBDL3, CDC42SE1, HOXC6, C2orf42, CES4A, TRIM35, DHRS1, SLC66A1, CCDC17, MMP11, PWWP3A, YIPF3, SLC22A17, STARD8, ADAMTS14, NIBAN1, TMEM233,
MEPCE, CA9, BCAP31, LTBP4, EDEM1, IZUMO4, IDH1, FCRLA, TMEM59, TMEM150A, ZNF71, FBXO31, GGA1, PRSS53, SDCBP, GDF15, GPRASP1, SLC9A1, EPAS1, ZNF490, NPFF, GAL3ST3, TOR2A, NLGN2, TEX30,
GALNT9, SLC8B1, TMBIM1, BTN1A1, TP53TG3F, CAPN10, MTMR10, TMEM38A, TEX264, ARMCX1, AMDHD2, GPX4, NPDC1, RAB11A, ARPC1B, VLDLR, LRRC45, AKR1C2, VASH1, SPG21, RUFY1, ARHGEF2, WDR24, GAK, RETREG2,
IDI1, ZNF419, NBPF8, PGGHG, SDF2, DVL2, FYRD1, ZNF160, RNF149, HOXC13, ATP6V0A2, NAPSA, GCLC, C6orf62, PTPRU, PET117, SLC27A3, SGF29, ZFTRAF1, ESAM, ENGASE, TMEM250, RUSC1, MT1E, ENTPD6,
ABCC2, MICAL1, MTRFR, HMGCS1, RBM5, MCOLN1, IL27RA, VEGFB, ACADVL, PHF12, TPCN1, ABHD6, ABCA7, HSD17B7, ATP6V1F, CAMK2N1, SLC39A13, BCLAF3, HTRA1, PIP4P1, HSF4, WNT9A, SCAMP4, REEP2, MGST1,
SFTPA2, LZTR1, CENPT, CLHC1, RIPK1, SIRT6, ANKZF1, WSB1, PLXNA3, TECR, KLHL17, ZNF691, CNIH4, ELMOD3, ZNF114, QPRT, CLPTM1, TFPI2, ELMO3, PHGDH, A4GALT, EML2, FAM229A, P2RX7, THEMIS2,
ACSS2, SPTLC2, MCOLN3, ATP6V1H, ERN1, CEL, PPOX, GABBR1, CD59, PLD5, FASTK, HCN3, PHYH, C11orf16, STAT2, ANGPTL4, POTEF, BSG, GNG11, CSNK1G2, UBA7, NPC2, RNF216, ATP6V0E1, CORIN,
SLC61A1, TMEM120A, NPIPB11, ACACA, AK5, SEMA4B, RAB32, BANP, RRAGC, MARCHF9, TRIM11, GLMP, GPR161, MFSD11, SLC6A9, PRKCSH, CDPF1, ALS2CL, ABHD12, TSPAN3, CSAD, GYPC, SMIM38, STARD3, GPR4,
MIB2, GIT1, RRAGA, CIAO3, SREBF2, MICA, BARX1, PLEKHM1, YJU2B, ZNF500, CTNS, GPR137, ECI1, S100A1, FAM171A2, ZNF248, ZSWIM8, RNF138, SLC22A23, TBX1, TTLL11, FADS6, PLIN2, WDR90, ZDHHC18,
LCAT, PKIA, AKR1B1, SLCO4A1, TMEM108, RPS6KA1, ACOT8, CTSH, B4GALT5, ABHD18, COA5, SMIM26, ERG28, FLYWCH1, SH2D5, CERT1, ZNF266, FADS2, ACAP3, SMAD6, CGB1, FNDC4, PEX6, HLA-DMA, RAB7A,
ASAH1, OSBP2, SLC22A2, NPEPL1, HSD17B14, PGAP6, RUBCN, CACFD1, CROCC, INF2, NXPH4, TINAGL1, DHH, FBXW5, PHKG2, GTF2IRD1, HEXB, DTX2, CYP2D7, VMP1, GAA, PHF7, CUTA, SLC35B2, VDAC2,
AGTR1, OR5T2, MICU1, SCAMP3, NAGLU, STXBP1, GGT7, RNPEPL1, CHD6, TRPM2, SPG7, TOP3A, WASHC2A, PCSK4, SCPEP1, OR10A2, NFX1, ZNF117, HCN2, MAPK13, PCYOX1L, SAT2, RAB9A, HDHD3, FBXL6,
RAB29, ATP13A1, FDFT1, ULK3, TBC1D7, BNIP3, GMPR, LENG8, RGL3, CCL5, APBA2, MICALL2, SLC38A10, EHD3, HSD11B1, STARD9, ZNF385A, PPP1R12C, GNPTG, LPCAT1, SPATC1L, ANKRD13D, SERINC5, P4HTM, NATD1,
CALML6, TBCD, LSM8, CRACR2B, MON1B, MAP1S, HLA-A, CKB, FDPS, PTDSS2, NDOR1, ESYT2, HOXB5, SEL1L3, TRMU, CD63, TAC3, POMT1, HOMER3, PLEKHM2, ZNF746, TMUB1, MTSS1, CPNE7, UAP1L1,
ZC3H6, FAAP20, NAPB, PINK1, IFNE, PBXIP1, GPAM, CRMP1, AOC3, AP5Z1, TAF1C, PCF11, MKNK1, TOMM20L, THRB, RHBDF1, ECHDC2, MAN2B1, POLM, SLC2A6, MUTYH, RCCD1, ZNF775, TAFAZZIN, GOLGA8B,
PRICKLE1, ZNF525, EVC2, ABLIM3, LRRC14, STRIP2, CTSD, CPEB1, FCGR1A, ALDH2, ANXA4, SH3BP5L, SMOC1, P2RX4, HAPLN3, P3H3, SUPT7L, TBC1D20, FAM117A, TOP3B, MVK, WDR59, CCDC62, PFKL, BORCS6,
ATP6V0B, PINLYP, GALNS, CAPRIN2, FAM219A, SCYL3, COQ10A, PDE11A, MOGS, RNF166, TMEM44, SNAPC4, NPTXR, FAM50A, ZNF692, IPO13, MVD, HM13, COL6A1, SYNM, SMAD9, RTN4R, LMF2, HACD1, ATOSA,
TOX2, ZNF212, BBLN, CCNO, ANKRD10, POLG2, ATP6AP1, IGSF8, SGSM3, FZD4, SH3D19, CTSK, CRYM, PHC2, DUSP3, TPRA1, TP53I13, TSTD1, ZNF789, PFKFB4, UGT2A1, MOG, PLCD4, ATP6V0A1, PKN3,
SLC22A15, DMTF1, ATG16L2, ACP5, DEPP1, MGLL, MROH6, SMIM29, STX3, PABPC1L, HAGHL, SLC27A4, MED18, HOMEZ, CCDC69, CHST7, SPINK1, RSKR, PSCA, GALNT14, CTTN, TMEM177, SMTN, OCEL1, WBP2,
LDLR, FBXL16, PRRG4, ORAI3, XKR8, CFAP73, EEF2K, ACAA1, GTPBP2, SCARF1, CENATAC, STX4, TCIRG1, TF, NPIPB3, SC5D, LRATD2, MSMO1, KLHL36, LRCH4, TRIM65, MFSD8, ADCK5, CCDC93, PIDD1,
FBXL18, RGL2, FLCN, SEMA6C, HGS, IFFO1, PAQR6, PPP1R10, LIME1, NAGK, AGAP6, TBC1D17, ABCA13, IL17D, SPPL2B, SREBF1, MTNAP1, DOK4, CCDC71, ZDHHC8, RHOT2, TPBG, SLC37A4, MYH14, MAP2K2,
ZGPAT, KIF3C, SH2B1, CYBC1, KIAA1614, RNF145, CLK4, DNAJC5, DHCR24, TRIM41, SLC38A12, FRS3, KYNU, PLA2G15, ACD, LRPAP1, FLVCR1, GNB3, SERINC2, LSM11, THEM6, FBXO10, DHRS11, URGCP, C15orf40,
APBB3, MT1X, DBI, GPR155, NUP42, METTL25B, WASHC2C, HPS1, PYGO2, HES6, SIGLEC9, PLPP2, FAM110A, UNC119, WDR19, TMEM86A, TMEM80, SCNN1D, SQOR, SH3BP2, E4F1, ARHGAP27, CSRNP2, TAOK2, CAMTA2,
GLT8D1, HSD11B1L, CLCN7, COMMD4, NDRG1, ZRSR2, CELF6, RNF183, DHCR7, ST3GAL3, LZTS3, PIF1, SOAT2, TSC1, SLC25A29, GFPT2, CSF2, LMO4, KLHL35, SLC6A8, OSGIN1, UPP1, ZNF202, CARD19, MEOX2,
MELTF, SIRAL2, MAPK8IP3, SLC26A6, CPZ, TMEM94, NAGPA, ABTB1, FBXO42, SPRING1, TNFRSF13C, NUDT14, LMBR1L, ZBTB9, NBPF15, CHPF, C1QL1, LURAP1L, SNPH, MNMIP1, ADAMTS13, OSBPL5, CA12, ARAP1, SLC25A37,
HLA-F, C1QL4, RNF187, NAT9, CLCN6, TSSK1B, LY96, KCTD13, GOLGA8A, GTPBP3, GLI4, HLA-C, ALG3, RETREG3, CHTF18, GSDMB, CCNG2, CDO1, AGO4, MIER2, PCYT2, NRIP3, TMEM175, HS1BP3, ARHGEF25,
CTXND1, SLC1A4, LGALS8, UMODL1, LRRC37B, MYPOP, HJURP, SAP30BP, FUCA1, MAN2C1, TRIM63, TK2, SPRYD3, GALT, IDUA, BSCL2, ONECUT1, PYM1, SMPD1, LAMA1, SLX1B, ENOSF1, NUP210, CARS2, CC2D1B,
ZFYVE1, ZNF821, PRDX5, PPFIA4, TJAP1, MT2A, ARHGAP22, GIPR, MEGF6, B4GALT3, MICOS10-NBL1, CDK19, SH3GLB2, PRXL2A, ST3GAL6, CXXC1, C1orf56, RNF24, TMEM38B, HEXA, AMH, SLC36A1, HSPBAP1, ANKRD13B, GGA3,
TBC1D3L, MFGE8, STARD4, ATP6V1B2, SLC6A6, CD68, MAD1L1, PLIN4, ALKAL2, INSIG1, HTR2A, ABCD1, CLIP2, GK, CCDC92, NOTUM, SDR42E1, CDH13, PXMP2, GPAT4, AHCYL2, CHFR, SDR39U1, C1orf159, NPIPA2,
DDX11, SNX30, TOLLIP, SELENOO, SNN, ZNF668, TMEM255B, MBD6, AUP1, MIGA2, NBPF11, MAPK7, RPUSD3, YJEFN3, STX1A, CHKB, SASH1, TMEM259, PLA2G6, SGSM2, IQGAP3, KIF7, ORAI1, C1orf74, EZH1,
CDK5RAP3, NECAB3, PIP5KL1, ZNF862, VSTM4, CCDC127, TUBGCP6, CST3, NAPRT, GM2A, APLP1, RAB31, KRT5, F11R, SLC35E3, ZBTB40, VAC14, MAP3K6, RASA3, AP5B1, TRPM7, AACS, TNFRSF14, FCHSD1, MARCKSL1,
TIPE3, OR10G4, CHRM5, GGPS1, SUGP2, HOXB3, ERP29, ARHGEF18, CAVIN3, KIFC2, ITPR3, TMEM50B, ZNF133, SV2A, OPTN, SPAM1, CSTB, ZNF76, ZNF687, WDR81, FST, DNHD1, SLC43A1, WDR55, B3GAT3,
CALHM5, S1PR4, ABCB9, IGSF9, SCD, KCTD2, RRAGD, SEC31B, ZBED8L, ARMC9, TRIM27, PHLDA3, CERS6, SLC38A7, PNPLA6, EGLN2, KCNK1, BBS2, TMEM60, CTSA, SLC7A8, ARMC7, ZNF646, PEPD, RETSAT,
PROC, HOOK2, TMEM198, NMUR1, PGPEP1, SNX9, LOC102724560, RASSF7, TMEM86B, TMEM258, GUSB, TMEM132A, VKORC1, PACS2, SLC16A2, RHBG, GPR137B, GID4, ZNF783, CLASP1, LRP8, IL4R, ARHGAP40, SPINT1, CNOT8,
FASN, TOP6BL, CD276, PID1, RAI2, DNM1, MS4A4A, OAF, AGAP9, IRF5, CYP3A4, UBXN10, CSNK1D, TSPAN14, BDH1, PLXNB3, UST, GPNMB, B2M, CLN3, TSC22D4, PPP2R5B, ATP6V0C, IKBKG, MAU2,
DTX3, DACT3, NPPA, NAA80, NEIL1, SMYD4, FADD, VPS26C, EFNA5, NPRL2, CES1, ZFP57

Down-regulated or lower (1668):
AASDHPPT, ABCC9, ABCE1, ABCF2-H2BK1, ABHD17B, ABI3BP, ABL1, ABL2, ACADSB, ACBD5, ACTG1, ACTN1, ACTN4, ACTR10, ACTR2, ACTR3, ADAM10, ADAM9, ADAMTS1, ADAMTS12, ADAMTS15, ADAMTSL1, ADGRE5, ADNP, ADNP2,
ADPRHL1, ADSL, AEBP2, AEN, AFAP1, AFG2A, AGFG1, AGGF1, AHCY, AHR, AHSA1, AIDA, AJUBA, AK2, AKIRIN1, AKT3, ALCAM, ALDH18A1, ALDH9A1, ALG13, ALYREF, AMER1, AMMECR1L, AMOTL2, AMZ2,
ANAPC10, ANK3, ANKRD13C, ANKRD28, ANKRD33B, ANKRD44, ANLN, ANP32A, ANP32B, ANP32E, ANXA1, ANXA11, ANXA2, ANXA3, ANXA6, ANXA7, AOX1, AP1S3, AP2B1, AP2M1, AP3M1, APBB2, APEX1, API5, APOBEC3B,
APPL2, ARCN1, AREG, ARHGAP18, ARHGAP20, ARHGAP23, ARHGAP28, ARID1A, ARID3B, ARID5B, ARK2N, ARL13B, ARL4A, ARL5B, ARPC2, ARPC4-TTLL3, ARRDC3, ARRDC4, ARSJ, ART3, ASAP1, ASAP2, ASCC3, ASXL1, ATF3,
ATF6, ATF7IP, ATG3, ATL3, ATN1, ATP1B1, ATP5F1A, ATP5F1B, ATP5MC3, ATP5PB, ATP8B1, ATPAF1, ATXN1, ATXN10, ATXN7L3B, AXL, AZIN1, B3GALNT1, B3GNT3, B4GALT1, BABAM2, BAG2, BANF1, BAZ2B, BBX,
BCAS3, BCAT1, BCCIP, BCKDHB, BCL3, BCL9L, BCLAF1, BCOR, BDKRB1, BHLHE40, BICD1, BID, BIN1, BIRC3, BLTP2, BMS1, BNC1, BNC2, BOK, BOP1, BPGM, BRCC3, BRD3OS, BRD4, BRINP3,
BRIP1, BRMS1L, BTF3L4, BTG2, BTN3A3, BUB1, BYSL, BZW2, C11orf58, C11orf98, C1orf198, C1QBP, CAB39, CACNA2D1, CADM2, CALD1, CALM1, CALM2, CALM3, CAMK4, CAMKK1, CAMSAP2, CANX, CAP1, CAPN2,
CAPRIN1, CAPZA2, CAPZB, CARD10, CARM1, CAV1, CAV2, CAV3, CAVIN1, CBFB, CBX1, CBX3, CBX4, CBX5, CBX6, CCBE1, CCDC190, CCDC50, CCDC6, CCDC80, CCDC85B, CCDC85C, CCDC90B, CCN2, CCNA2,
CCNB1, CCNC, CCND1, CCNG1, CCNH, CCNL1, CCNT1, CCNYL1, CCP110, CCT2, CCT3, CCT4, CCT5, CCT6A, CCT7, CCT8, CD180, CD19, CD2AP, CDC123, CDC14A, CDC20, CDC23, CDC25A, CDC42,
CDC42BPB, CDC42BPG, CDC42EP3, CDC50A, CDC73, CDH18, CDH2, CDK14, CDK15, CDK16, CDK5R1, CDK6, CDKL1, CDKN2AIP, CDV3, CEBPB, CEBPD, CENPB, CENPF, CEP135, CEP43, CEP55, CFAP210, CFAP97, CHCHD5,
CHD1, CHD4, CHLSN, CHML, CHMP1B, CHMP6, CHTOP, CILK1, CLASP1, CLCF1, CLDN1, CLDN11, CLIC3, CLINT1, CLNS1A, CLPB, CLPTM1L, CMPK1, CMSS1, CNBP, CNDP2, CNN2, CNN3, CNTLN, CNTN1,
COASY, COL12A1, COL1A1, COL1A2, COL3A1, COL5A1, COL5A2, COL8A1, COPB2, COPG2, COPS2, COPS3, COPS4, COPS6, CORIN, CORO1C, CPEB2, CPEB4, CPED1, CPM, CPSF6, CRCP, CREB3L1, CREB3L2, CREBBP,
CRIM1, CRISPLD2, CRKL, CRNKL1, CS, CSDE1, CSE1L, CSF1, CSNK1A1, CSNK2A2, CSPG4, CSRNP1, CSRP1, CTDSPL2, CTNNA1, CTNNB1, CTPS1, CTSC, CTSE, CWC27, CXXC4, CYB561, CYCS, CYSRT1, DAAM1,
DAG1, DAPK1, DBN1, DBNL, DCAF12, DCAF13, DDAH1, DDAH2, DDB1, DDHD2, DDI2, DDR2, DDX18, DDX19B, DDX23, DDX24, DDX3X, DDX47, DDX5, DDX54, DDX56, DEK, DENR, DEPDC1, DEPDC1B,
DEPTOR, DESI2, DFFA, DHX33, DHX37, DHX40, DHX9, DIAPH3, DIP2B, DIS3, DIXDC1, DKC1, DKK2, DLC1, DLX2, DNAAF2, DNAH10, DNAH5, DNAJA1, DNAJB4, DNAJC15, DNAJC5, DNAJC6, DNAJC7, DNAJC9,
DNM3, DNMT1, DNTTIP2, DOCK1, DOCK9, DOK1, DONSON, DPYSL3, DR1, DSTN, DSTYK, DUSP12, DUSP2, DUSP5, DUSP7, DYNC1I2, DYNLL2, DYRK1A, DYRK2, DYRK3, DZIP3, E2F3, EAF1, EARS2, EBNA1BP2,
ECD, ECPAS, ECT2, EDC4, EDN1, EDN2, EEF1A1, EEF1B2, EEF1D, EEF1G, EEF2, EFEMP1, EFTUD2, EHD1, EHD2, EI24, EID1, EIF1AX, EIF2A, EIF2S1, EIF3B, EIF3E, EIF3F, EIF3G, EIF3H,
EIF3I, EIF3J, EIF3L, EIF3M, EIF4A1, EIF4G1, EIF4G2, EIF4H, EIF5AL1, EIF5B, EIF6, ELAC2, ELF2, ELL, ELL2, EMC1, EMD, EMILIN1, EMP1, ENO1, EPB41L1, EPB41L2, EPHA2, EPHA3, EPRS1,
EPS8, ERAP2, ERBIN, ERCC2, ERH, ERLIN2, ESF1, ETF1, ETS1, ETS2, ETV3, EVA1A, EWSR1, EXT1, EZR, F3, FABP5, FAM107A, FAM107B, FAM120A, FAM167A, FAM168B, FAM3D, FAM43A, FARP2,
FARSA, FARSB, FAT4, FBLN2, FBN1, FBXL3, FBXO30, FBXO4, FBXW7, FCF1, FEM1C, FERMT2, FGB, FGD4, FGF13, FGF5, FHIP2A, FHOD1, FILIP1L, FJX1, FKBP3, FKBP4, FLNA, FLNB, FLNC,
FLRT3, FLYWCH2, FMN1, FMN2, FN1, FNBP1, FNDC3B, FOS, FOSB, FOXC1, FOXE1, FOXN2, FOXN3, FOXO3, FRMD6, FRS2, FSTL1, FUBP1, FUS, FXR1, FYCO1, FYTTD1, FZD6, G3BP1, G3BP2,
GABPB1, GALNT15, GAPDH, GAR1, GATA6, GATAD2A, GBP1, GCC2, GCDH, GCNT1, GCSH, GDAP1, GDNF, GFM1, GFM2, GFPT1, GINS2, GJA1, GK5, GLI2, GLIPR1, GLIS3, GLO1, GMFB, GMNN,
GNA13, GNAI1, GNAI2, GNB1, GNG12, GNL3, GNL3L, GNPNAT1, GOLIM4, GPATCH2, GPCPD1, GPD1L, GPN1, GPR183, GPRC5A, GPRC5B, GREM1, GRID1, GRIK5, GRPEL1, GRWD1, GSN, GSPT1, GSTCD, GTF2H2C_2,
GTF2H3, GTF3A, GTF3C4, GTF3C6, H2AZ1, H3-3B, HAPSTR1, HAS2, HAT1, HBEGF, HBS1L, HDAC2, HDAC7, HDGF, HDIP1, HDLBP, HEATR1, HELLS, HENMT1, HGH1, HIC2, HIPK1, HIPK3, HMCN1, HMGB1,
HMGB3, HMGN1, HMGN2, HNMT, HNRNPA0, HNRNPA1, HNRNPA1L3, HNRNPA2B1, HNRNPA3, HNRNPAB, HNRNPC, HNRNPD, HNRNPDL, HNRNPH1, HNRNPH3, HNRNPK, HNRNPL, HNRNPM, HNRNPR, HNRNPU, HNRNPUL1, HPGD, HRNR, HSP90AA1, HSP90AB1,
HSP90B1, HSPA5, HSPA8, HSPB1, HSPD1, HSPE1, HTATSF1, HTR1B, IARS2, ICE2, ID2, IDE, IDS, IER2, IER5, IER5L, IFRD2, IFT57, IGF1R, IGFBP3, IGFBP4, IL11, IL1A, IL1RAP, IL6,
ILF2, ILF3, IMP4, IMPACT, IMPDH2, INHBA, INSC, INTS13, IPMK, IPO11, IPO4, IPO5, IREB2, IRF1, IRF2BP2, IRF2BPL, IRS1, IRS2, ISG20L2, ITGB1, ITGBL1, ITPK1, ITPRID2, ITPRIP, ITSN1,
JADE1, JADE2, JAG1, JMJD1C, JPT2, JUN, JUND, KARS1, KCNIP3, KCTD11, KCTD20, KDM1A, KDM2A, KDM6B, KHDRBS1, KHSRP, KIAA1671, KIF13A, KIF18A, KIF1C, KIF20A, KIF20B, KIF23, KIF3B, KIF4A,
KIF5B, KIRREL1, KLF10, KLF11, KLF13, KLF2, KLF4, KLF6, KLF9, KLHL15, KLHL18, KLHL21, KLHL26, KLHL28, KLHL5, KMT2C, KMT5B, KPNA3, KPNA4, KPNA6, KPNB1, KRT17, KRT18, KRT7, KRT80,
KRT81, KRT86, LAMC1, LAP3, LARP1, LARS1, LASP1, LATS2, LCA5, LCOR, LDB2, LDHB, LDHD, LDLR, LEPROT, LETM2, LGALS1, LGR4, LIG4, LIMA1, LLPH, LMAN1, LMNA, LMNB1, LMNB2,
LMO7, LOC102724023, LOC102724428, LONP1, LPAR1, LRIG3, LRP12, LRRC17, LRRC40, LRRC42, LRRFIP1, LSM12, LSM5, LUM, LUZP1, LYPLA1, MAD2L1, MAFF, MAFK, MAGEA12, MAGEA6, MAML2, MAP4, MAP4K5, MAP7D1,
MAPK1, MAPK6, MAPKAP1, MAPRE1, MARCKS, MASP1, MATCAP2, MATR3, MAZ, MBNL1, MBNL2, MCCC2, MCFD2, MCL1, MCM10, MCM4, MCM5, MCM7, MCMBP, MDM2, MEAK7, MED13L, MED25, MED26, MED29,
MED4, MEF2C, MEF2D, MEST, METAP2, METTL15, METTL5, MEX3C, MFN1, MGAM, MICAL2, MIDEAS, MIDN, MIER1, MLF1, MLH1, MMGT1, MMP19, MMS22L, MN1, MOB1A, MPG, MPP4, MPP7, MRFAP1,
MRPL11, MRPL12, MRPL13, MRPL15, MRPL19, MRPL21, MRPL3, MRPL30, MRPL39, MRPL47, MRPL51, MRPL52, MRPS27, MRPS7, MRPS9, MRTO4, MSH2, MSL2, MSN, MSRB3, MTHFD1, MTHFD1L, MTMR2, MTPN, MTREX,
MYADM, MYBL1, MYBL2, MYCBP, MYH9, MYL12A, MYL6, MYO1B, MYO1E, MYOF, MYT1, NACA, NACC1, NAF1, NANOS1, NANS, NAP1L1, NAV1, NCAPD2, NCEH1, NCOA3, NCOA4, NDC1, NDC80, NDST1,
NECTIN3, NEDD1, NEDD4, NEDD9, NEGR1, NEK3, NEK7, NEMP2, NETO2, NEXN, NF2, NFATC3, NFIA, NFIB, NFIX, NFKBIA, NFKBIZ, NHEJ1, NIFK, NIP7, NKIRAS2, NLN, NMD3, NME1, NME2,
NMRAL1, NOB1, NOC2L, NOC3L, NOCT, NOL4L, NOL6, NOLC1, NONO, NOP58, NOP9, NPM1, NPR2, NPRL3, NR1D2, NR2F1, NR3C1, NR4A1, NR4A2, NR4A3, NRAS, NRDC, NREP, NRG1, NRP2,
NSD1, NSD2, NSUN2, NT5DC3, NUBPL, NUCKS1, NUDCD1, NUDT16, NUDT19, NUDT4, NUDT4B, NUP133, NUP153, NUP160, NUP205, NUP58, NUP88, NUP98, NUS1, NXN, NXT2, OLA1, ORC3, OSR2, OTUD1,
OTUD4, OXCT1, P3H2, P3H4, P3R3URF-PIK3R3, PA2G4, PABPC1, PABPC4, PACSIN3, PAG1, PAICS, PAK1IP1, PALLD, PALS1, PANX1, PAPPA, PARM1, PARP1, PARVA, PAWR, PBRM1, PBX1, PCBP1, PCBP2, PCDH9,
PCDHB11, PCGF5, PCLAF, PCNP, PCOLCE, PDAP1, PDE1A, PDE3A, PDE5A, PDE6A, PDGFA, PDGFC, PDGFRA, PDHB, PDLIM1, PDS5A, PDZD8, PER1, PER2, PEX26, PFKFB3, PGAM4, PGAM5, PGRMC1, PHB2,
PHF19, PICALM, PIK3CA, PIM3, PIMREG, PIP5K1A, PKN2, PKP1, PKP4, PLCE1, PLCXD3, PLEKHA2, PLEKHF2, PLEKHG4, PLK1, PLK3, PLOD2, PLPP3, PLRG1, PLS3, PLSCR3, PM20D1, PMEPA1, PNKD, PNMA1,
PNN, PNO1, PNPO, POFUT1, POLD1, POLDIP2, POLE3, POLR1A, POLR2A, POLR2B, POTEF, POU2F1, POU3F3, PPA1, PPIA, PPM1G, PPM1H, PPP1CB, PPP1CC, PPP1R12A, PPP1R15A, PPP1R15B, PPP1R9B, PPP2CA, PPP2R1B,
PPP3CA, PPP4R1, PPP4R2, PPP4R3A, PPP4R3B, PPRC1, PPTC7, PPY, PRDX1, PRDX3, PRDX5, PRELID1, PRELID2, PRELID3B, PREPL, PRIM2, PRKAR2A, PRKCA, PRKD3, PRMT1, PRMT2IP, PRMT5, PROCR, PROM2, PRP4K,
PRPF38A, PRPF38B, PRPF40A, PRR11, PRR16, PRRC2B, PRRX1, PRSS12, PRSS23, PRTFDC1, PSD3, PSMA1, PSMA2, PSMA6, PSMA7, PSMB2, PSMB4, PSMB5, PSMC1, PSMC3, PSMC4, PSMC6, PSMD10, PSMD11, PSME3,
PTBP1, PTBP2, PTBP3, PTEN, PTGER2, PTGS2, PTHLH, PTMA, PTN, PTPN1, PTPN14, PTPRA, PTPRJ, PTPRQ, PTPRZ1, PUF60, PUM3, PURB, PVR, PWP1, PYGL, QTMAN, QTRT2, R3HDM1, RAB11FIP1,
RAB33B, RAB36, RAB7B, RACGAP1, RACK1, RAD21, RAD23B, RAD51AP1, RAN, RANBP1, RAP1GAP2, RAP1GDS1, RAP2B, RARA, RASGEF1B, RAX2, RB1CC1, RBBP7, RBM15, RBM18, RBM24, RBM27, RBM3, RBM39, RBM7,
RBMS1, RBMS3, RBMX, RBPMS, RC3H1, RC3H2, RCAN1, RCC1, RCC2, RCL1, RECK, REL, REPS1, REXO2, RFC3, RGCC, RGMB, RGPD2, RGS2, RGS3, RGS4, RHOA, RHOB, RIC1, RIDA,
RIN1, RINT1, RIPK4, RLF, RNASEH1, RNASEH2A, RND3, RNF103-CHMP3, RNF128, RNF138, RNF168, RNF19B, ROCK1, ROCK2, RORA, RPAP3, RPF2, RPGRIP1L, RPL10A, RPL11, RPL12, RPL13A, RPL14, RPL15, RPL17-C18orf32,
RPL18, RPL22, RPL23, RPL26, RPL27A, RPL29, RPL3, RPL31, RPL34, RPL35, RPL35A, RPL38, RPL4, RPL5, RPL7, RPL7A, RPL7L1, RPL8, RPLP0, RPP40, RPS10, RPS16, RPS2, RPS26, RPS27A,
RPS3, RPS3A, RPS4X, RPS5, RPS6, RPS7, RPS8, RPS9, RPSA, RRAD, RRAS2, RRBP1, RRM1, RRM2, RRM2B, RRP12, RRP15, RSL1D1, RSL24D1, RSPRY1, RSU1, RTCA, RTCB, RTEL1, RTKN2,
RTRAF, RTTN, RUNX1, RUVBL1, RUVBL2, RXFP1, S100A10, SAMD4A, SAMD9, SAMD9L, SAMM50, SARM1, SBNO1, SCAF8, SCFD1, SCFD2, SCML2, SCN2A, SCN3A, SCRN1, SCRN3, SDC2, SDC4, SDE2, SDK1,
SEC14L1, SEC23A, SEC24D, SEC31A, SEH1L, SELENOT, SELENOW, SEMA3C, SENP7, SEPHS1, SEPTIN11, SEPTIN2, SEPTIN7, SEPTIN8, SERBP1, SERPINB7, SERPINH1, SERTAD3, SET, SETD2, SF1, SF3A1, SF3A3, SF3B3, SF3B4,
SF3B6, SFPQ, SGK1, SGMS1, SH2D4A, SH3BGRL, SH3BGRL3, SH3BP4, SH3D19, SH3RF1, SHC1, SHCBP1, SHOC2, SHROOM3, SIK2, SIKE1, SIPA1L2, SIRT1, SIX2, SKA2, SKI, SKIL, SLBP, SLC16A1, SLC16A12,
SLC16A9, SLC19A1, SLC25A15, SLC25A21, SLC25A25, SLC25A3, SLC25A48, SLC25A5, SLC25A6, SLC26A2, SLC2A1, SLC2A4RG, SLC38A5, SLC7A1, SLC8A1, SLIRP, SLIT2, SLTM, SLX9, SMAD7, SMARCA2, SMARCA5, SMIM13, SMIM15, SMU1,
SNAI1, SNAPC1, SNRNP200, SNRPB, SNRPB2, SNRPD3, SNX4, SNX5, SNX6, SNX7, SOCS1, SOCS3, SOCS6, SON, SOX12, SOX3, SP3, SP4, SPANXA2, SPARC, SPATA2, SPC25, SPDL1, SPTAN1, SPTBN1,
SPTY2D1, SRF, SRFBP1, SRGAP1, SRMS, SRP72, SRRT, SRSF1, SRSF2, SRSF3, SRSF7, SSB, SSR1, SSRP1, STAC, STARD13, STIP1, STK17B, STK24, STOML2, STXBP5, SUCLG2, SULT1B1, SUMO2, SUPT3H,
SUSD1, SUSD5, SVBP, SYAP1, SYDE1, SYMPK, SYNC, SYNCRIP, SYNE1, SYNGAP1, SYNPO, SYTL2, TAB2, TAF3, TAF5L, TAF7, TAF9, TAF9B, TAFA5, TAGLN2, TANC2, TARDBP, TASOR, TASOR2, TATDN1,
TATDN2, TAX1BP1, TBL1XR1, TBL3, TCF7L1, TCOF1, TCP1, TDG, TEAD1, TEAD4, TENM3, TENT4B, TENT5A, TES, TET2, TET3, TGFB2, TGIF1, TGM2, THAP11, THAP12, THBS1, THOC7, TICAM1, TIMM10,
TIMM17A, TIPARP, TIPRL, TJP1, TK1, TLE3, TLE4, TLN1, TMCO4, TMEM123, TMEM130, TMEM14B, TMEM164, TMEM178B, TMEM200C, TMEM263, TMEM43, TMOD3, TMPO, TMPRSS3, TMPRSS4, TMTC3, TNFRSF10B, TNNC1, TNPO1,
TNRC6A, TNS3, TOB1, TOB2, TOMM20, TOMM22, TOMM40, TOMM70, TOX, TP53, TP53BP2, TP53RK, TPI1, TPM2, TPM3, TPM4, TPMT, TRA2A, TRA2B, TRAM1, TRAP1, TRHDE, TRIB1, TRIM14, TRIM28,
TRIM44, TRIM58, TRIM6-TRIM34, TRIO, TRIP12, TRIP13, TRIP6, TRUB2, TSC22D1, TSC22D2, TSC22D3, TSEN15, TSLIG2, TSLIG3A, TSPYL1, TSPYL4, TSPYL5, TSR1, TTC27, TTC8, TUBA1B, TUBA1C, TUBB, TUBB4B, TUBB6,
TUG1, TWNK, TXNDC5, TXNIP, TXNL1, TXNRD1, TYMS, U2AF2, U2SURP, UACA, UAP1, UBA1, UBE2D1, UBE2E1, UBE2G1, UBE2N, UBE2Z, UBFD1, UBP1, UBQLN1, UBQLN4, UBR5, UBTF, UGDH, UGP2,
UHRF1, UNC80, UNG, URB1, URI1, USP1, USP15, USP21, USP22, USP40, USP47, USP48, USP5, USP7, UTP20, UTP4, UTRN, VAMP7, VAPA, VASP, VBP1, VCAN, VCL, VCP, VDAC3,
VEPH1, VEZT, VGLL3, VIL1, VIM, VIRMA, VOPP1, VPS72, VSIR, VTA1, WARS2, WASF2, WASL, WBP11, WDFY1, WDR1, WDR35, WDR43, WDR77, WEE1, WIPF1, WIZ, WNT7B, WWC2, XPO1,
XPO6, XRCC4, XRCC5, XRCC6, XXYLT1, YBX1, YBX3, YME1L1, YOD1, YTHDC1, YWHAB, YWHAE, YWHAG, YWHAH, YWHAQ, YWHAZ, YY1, ZBED2, ZBED6, ZBTB2, ZBTB20, ZBTB21, ZBTB34, ZBTB38, ZBTB43,
ZC3H12A, ZC3H12C, ZC3H15, ZC3H7B, ZCCHC3, ZDHHC21, ZDHHC3, ZDHHC7, ZEB1, ZEB2, ZFAND5, ZFP36, ZFP36L1, ZFP36L2, ZFR, ZFTA, ZFX, ZMAT3, ZNF106, ZNF207, ZNF217, ZNF267, ZNF281, ZNF331, ZNF367,
ZNF469, ZNF488, ZNF512B, ZNF532, ZNF544, ZNF597, ZNF614, ZNF618, ZNF716, ZNF804A, ZNF827, ZPR1, ZSCAN18, ZWILCH, ZXDB, ZYG11A, ZYX, ZZZ3

Gene set: GSE193402 0 V 1 IMATINIB HUMAN
Study: GSE193402
